Organism: Homo sapiens
Source: Harmonizome dataset Carcinogenome Chemical Perturbation Carcinogenicity Signatures
Set type: small molecule perturbation
Association: gene-small molecule perturbation associations by differential expression of gene following small molecule perturbation
Measurement: gene expression by L1000 assay

Increased expression (53):
LCN2, SHB, MYLK, PPARG, RRS1, ABCC5, TIMM22, CDPF1, NOL3, STIMATE, ATP11B, GPER1, TGFBR2, MAP7, SSBP2, DYNLT3, SOCS2, CHMP6, RAI14, NUDT9, COQ8A, SLC27A3, CKMT1A, FAIM, PIH1D1,
IKBKE, UBE2L6, SRC, PLA2G4A, JADE2, LOC122526780, GPATCH8, CTBP2, SPATA7, RGCC, IMPACT, ECI1, CYCS, SNCAIP, COX16, DNASE1L1, RNF115, NID2, CEBPZ, ANTKMT, NUP133, RHBDL1, ALDH3A1, DNAJC17, CCNF,
NDUFS7, DEPTOR, UNC13A

Decreased expression (42):
- HSD17B11 (hydroxysteroid 17-beta dehydrogenase 11)
- PKIG (cAMP-dependent protein kinase inhibitor gamma)
- ZW10 (zw10 kinetochore protein)
- FBXL12 (F-box and leucine rich repeat protein 12)
- IARS2 (isoleucyl-tRNA synthetase 2, mitochondrial)
- DNM1L (dynamin 1L)
- GRWD1 (glutamate rich WD repeat containing 1)
- FGFR4 (fibroblast growth factor receptor 4)
- TCTN1 (tectonic family member 1)
- DNAJA3 (DnaJ heat shock protein family (Hsp40) member A3)
- CDKN2A (cyclin dependent kinase inhibitor 2A)
- GNAS (GNAS complex locus)
- KIF14 (kinesin family member 14)
- SLC25A13 (solute carrier family 25 member 13)
- SLC35F2 (solute carrier family 35 member F2)
- HEATR1 (HEAT repeat containing 1)
- LSM5 (LSM5 homolog, U6 small nuclear RNA and mRNA degradation associated)
- PROS1 (protein S)
- BLMH (bleomycin hydrolase)
- XPO6 (exportin 6)
- PCM1 (pericentriolar material 1)
- CAB39 (calcium binding protein 39)
- CA5A (carbonic anhydrase 5A)
- PNPLA3 (patatin like domain 3, 1-acylglycerol-3-phosphate O-acyltransferase)
- PLK1 (polo like kinase 1)
- TRIP12 (thyroid hormone receptor interactor 12)
- RNF167 (ring finger protein 167)
- BCHE (butyrylcholinesterase)
- USP6NL (USP6 N-terminal like)
- SHCBP1 (SHC binding and spindle associated 1)
- SORL1 (sortilin related receptor 1)
- ERGIC2 (ERGIC and golgi 2)
- LPIN2 (lipin 2)
- IGF2BP2 (insulin like growth factor 2 mRNA binding protein 2)
- NEK7 (NIMA related kinase 7)
- ABCG5 (ATP binding cassette subfamily G member 5)
- GAA (alpha glucosidase)
- ZNF586 (zinc finger protein 586)
- B4GAT1 (beta-1,4-glucuronyltransferase 1)
- ITCH (itchy E3 ubiquitin protein ligase)
- MTTP (microsomal triglyceride transfer protein)
- ABCF3 (ATP binding cassette subfamily F member 3)

Gene set: CRCGN011_HEPG2_24H:I11
ITE 1.31 um perturbation at 24 h in HEPG2 (Carcinogenome)
